# Abiraterone acetate_C-33 A

Organism: Homo sapiens
Source: Harmonizome dataset Tahoe Therapeutics Tahoe 100M Perturbation Atlas
Set type: drug perturbation
Association: gene-drug perturbation associations by differential expression of gene following drug perturbation
Measurement: gene expression by RNA-seq

Abiraterone acetate perturbation in C-33 A cell line (Tahoe Therapeutics)

Increased expression (100):
- RAD51B (RAD51 paralog B)
- ERBB4 (erb-b2 receptor tyrosine kinase 4)
- ADGRG6 (adhesion G protein-coupled receptor G6)
- DST (dystonin)
- ZNF608 (zinc finger protein 608)
- NFIA (nuclear factor I A)
- GBE1 (1,4-alpha-glucan branching enzyme 1)
- TENM3 (teneurin transmembrane protein 3)
- HHIP (hedgehog interacting protein)
- SEMA3D (semaphorin 3D)
- EGLN1 (egl-9 family hypoxia inducible factor 1)
- GRID2 (glutamate ionotropic receptor delta type subunit 2)
- FBXL7 (F-box and leucine rich repeat protein 7)
- ANKS1B (ankyrin repeat and sterile alpha motif domain containing 1B)
- MAML3 (mastermind like transcriptional coactivator 3)
- LRBA (LPS responsive beige-like anchor protein)
- ATP11A (ATPase phospholipid transporting 11A)
- P4HA1 (prolyl 4-hydroxylase subunit alpha 1)
- CADM2 (cell adhesion molecule 2)
- NALF1 (NALCN channel auxiliary factor 1)
- ZNF292 (zinc finger protein 292)
- NR5A2 (nuclear receptor subfamily 5 group A member 2)
- ZNF638 (zinc finger protein 638)
- TPM3 (tropomyosin 3)
- KMT2E (lysine methyltransferase 2E (inactive))
- AUTS2 (activator of transcription and developmental regulator AUTS2)
- JMJD1C (jumonji domain containing 1C)
- FAM13A (family with sequence similarity 13 member A)
- RERE (arginine-glutamic acid dipeptide repeats)
- NR4A3 (nuclear receptor subfamily 4 group A member 3)
- SOX5 (SRY-box transcription factor 5)
- BMPR2 (bone morphogenetic protein receptor type 2)
- SLC2A3 (solute carrier family 2 member 3)
- ANKRD36 (ankyrin repeat domain 36)
- FBXL17 (F-box and leucine rich repeat protein 17)
- ARL15 (ARF like GTPase 15)
- NPAS3 (neuronal PAS domain protein 3)
- SLF1 (SMC5/6 complex localization factor 1)
- BTAF1 (B-TFIID TATA-box binding protein associated factor 1)
- ANK2 (ankyrin 2)
- KDM6A (lysine demethylase 6A)
- EFNA5 (ephrin A5)
- MIER1 (MIER1 transcriptional regulator)
- ASCC3 (activating signal cointegrator 1 complex subunit 3)
- XPO1 (exportin 1)
- CD164 (CD164 molecule)
- KIAA1958 (KIAA1958)
- NUP58 (nucleoporin 58)
- YAP1 (Yes1 associated transcriptional regulator)
- USP9X (ubiquitin specific peptidase 9 X-linked)
- PBX3 (PBX homeobox 3)
- ARHGEF12 (Rho guanine nucleotide exchange factor 12)
- NGLY1 (N-glycanase 1)
- EIF2AK2 (eukaryotic translation initiation factor 2 alpha kinase 2)
- ZFAND3 (zinc finger AN1-type containing 3)
- MCL1 (MCL1 apoptosis regulator, BCL2 family member)
- ARID1B (AT-rich interaction domain 1B)
- RBPJ (recombination signal binding protein for immunoglobulin kappa J region)
- CARD18 (caspase recruitment domain family member 18)
- TPD52 (tumor protein D52)
- PCDH11X (protocadherin 11 X-linked)
- PHLPP1 (PH domain and leucine rich repeat protein phosphatase 1)
- DNAJC1 (DnaJ heat shock protein family (Hsp40) member C1)
- RPL3 (ribosomal protein L3)
- PHF21A (PHD finger protein 21A)
- ACSL3 (acyl-CoA synthetase long chain family member 3)
- BAZ2B (bromodomain adjacent to zinc finger domain 2B)
- GPHN (gephyrin)
- FOXO3 (forkhead box O3)
- TNRC6A (trinucleotide repeat containing adaptor 6A)
- RABGAP1L (RAB GTPase activating protein 1 like)
- NCKAP1 (NCK associated protein 1)
- PNN (pinin, desmosome associated protein)
- UBA6 (ubiquitin like modifier activating enzyme 6)
- ZBTB20 (zinc finger and BTB domain containing 20)
- HELZ (helicase with zinc finger)
- CABIN1 (calcineurin binding protein 1)
- PLEC (plectin)
- UBE2D3 (ubiquitin conjugating enzyme E2 D3)
- UBE2H (ubiquitin conjugating enzyme E2 H)
- DYNC1H1 (dynein cytoplasmic 1 heavy chain 1)
- MED13L (mediator complex subunit 13L)
- KDM4C (lysine demethylase 4C)
- RNF150 (ring finger protein 150)
- MBOAT2 (membrane bound glycerophospholipid O-acyltransferase 2)
- AVL9 (AVL9 cell migration associated)
- EIF4H (eukaryotic translation initiation factor 4H)
- YEATS2 (YEATS domain containing 2)
- SND1 (staphylococcal nuclease and tudor domain containing 1)
- EXOC6B (exocyst complex component 6B)
- TET2 (tet methylcytosine dioxygenase 2)
- RNF145 (ring finger protein 145)
- TRIP12 (thyroid hormone receptor interactor 12)
- SIPA1L1 (signal induced proliferation associated 1 like 1)
- PTCH1 (patched 1)
- POLA1 (DNA polymerase alpha 1, catalytic subunit)
- APLP2 (amyloid beta precursor like protein 2)
- SPTBN1 (spectrin beta, non-erythrocytic 1)
- SKIL (SKI like proto-oncogene)
- QKI (QKI, KH domain containing RNA binding)

Decreased expression (100):
- GAPDH (glyceraldehyde-3-phosphate dehydrogenase)
- HSP90AA1 (heat shock protein 90 alpha family class A member 1)
- PTMA (prothymosin alpha)
- RPL11 (ribosomal protein L11)
- ACTG1 (actin gamma 1)
- TMSB10 (thymosin beta 10)
- RPS6 (ribosomal protein S6)
- SLIT2 (slit guidance ligand 2)
- RPLP1 (ribosomal protein lateral stalk subunit P1)
- RPS8 (ribosomal protein S8)
- RPS21 (ribosomal protein S21)
- RPL12 (ribosomal protein L12)
- RPS24 (ribosomal protein S24)
- CTNNA2 (catenin alpha 2)
- RPLP2 (ribosomal protein lateral stalk subunit P2)
- RPL34 (ribosomal protein L34)
- RPL9 (ribosomal protein L9)
- RPL37A (ribosomal protein L37a)
- RPL35A (ribosomal protein L35a)
- RPL26 (ribosomal protein L26)
- HMGB1 (high mobility group box 1)
- HSP90B1 (heat shock protein 90 beta family member 1)
- CTNNA3 (catenin alpha 3)
- HSP90AB1 (heat shock protein 90 alpha family class B member 1)
- RPS13 (ribosomal protein S13)
- RPL19 (ribosomal protein L19)
- ENO1 (enolase 1)
- TPT1 (tumor protein, translationally-controlled 1)
- RPL23 (ribosomal protein L23)
- CENPF (centromere protein F)
- RPS11 (ribosomal protein S11)
- MYL12B (myosin light chain 12B)
- RPS29 (ribosomal protein S29)
- RPL13A (ribosomal protein L13a)
- NEBL (nebulette)
- BACH2 (BACH transcriptional regulator 2)
- RPL17-C18orf32 (RPL17-C18orf32 readthrough)
- RPS3 (ribosomal protein S3)
- RPS19 (ribosomal protein S19)
- RPLP0 (ribosomal protein lateral stalk subunit P0)
- RPS12 (ribosomal protein S12)
- RPL28 (ribosomal protein L28)
- APBB2 (amyloid beta precursor protein binding family B member 2)
- RPL31 (ribosomal protein L31)
- HSPD1 (heat shock protein family D (Hsp60) member 1)
- LDHA (lactate dehydrogenase A)
- RPS25 (ribosomal protein S25)
- NAP1L1 (nucleosome assembly protein 1 like 1)
- KPNB1 (karyopherin subunit beta 1)
- SHROOM3 (shroom family member 3)
- RPL32 (ribosomal protein L32)
- RPL7A (ribosomal protein L7a)
- RPS27A (ribosomal protein S27a)
- PABPC1 (poly(A) binding protein cytoplasmic 1)
- RPL18 (ribosomal protein L18)
- RPS15 (ribosomal protein S15)
- RPS14 (ribosomal protein S14)
- RPS5 (ribosomal protein S5)
- RSL1D1 (ribosomal L1 domain containing 1)
- HMGA1 (high mobility group AT-hook 1)
- RPL5 (ribosomal protein L5)
- RPL8 (ribosomal protein L8)
- MKI67 (marker of proliferation Ki-67)
- RPL36 (ribosomal protein L36)
- RPL38 (ribosomal protein L38)
- RPL27A (ribosomal protein L27a)
- RPL35 (ribosomal protein L35)
- PRKDC (protein kinase, DNA-activated, catalytic subunit)
- RPS17 (ribosomal protein S17)
- IFI6 (interferon alpha inducible protein 6)
- PTGES3 (prostaglandin E synthase 3)
- RPL37 (ribosomal protein L37)
- NPM1 (nucleophosmin 1)
- RPS16 (ribosomal protein S16)
- RPS28 (ribosomal protein S28)
- RAN (RAN, member RAS oncogene family)
- TAS2R14 (taste 2 receptor member 14)
- EIF5B (eukaryotic translation initiation factor 5B)
- RPS10 (ribosomal protein S10)
- DEK (DEK proto-oncogene)
- SERBP1 (SERPINE1 mRNA binding protein 1)
- RPL30 (ribosomal protein L30)
- PFN1 (profilin 1)
- EIF4A1 (eukaryotic translation initiation factor 4A1)
- S100A9 (S100 calcium binding protein A9)
- RACK1 (receptor for activated C kinase 1)
- RPL36A (ribosomal protein L36a)
- ARL6IP1 (ARL6 interacting reticulophagy regulator 1)
- RBM25 (RNA binding motif protein 25)
- RPL7 (ribosomal protein L7)
- ARHGAP32 (Rho GTPase activating protein 32)
- TOP2A (DNA topoisomerase II alpha)
- RPL22L1 (ribosomal protein L22 like 1)
- ISG15 (ISG15 ubiquitin like modifier)
- CCDC138 (coiled-coil domain containing 138)
- HNRNPA2B1 (heterogeneous nuclear ribonucleoprotein A2/B1)
- NUCKS1 (nuclear casein kinase and cyclin dependent kinase substrate 1)
- VCL (vinculin)
- PSMA7 (proteasome 20S subunit alpha 7)
- HMGB2 (high mobility group box 2)
